# Genes Up-Regulated In Foxp2/Olfm3-expressing Neurons Of HD Patients Vs Control PMID32681824

Organism: Mus musculus
Source: Enrichr library HDSigDB Mouse 2021
Set type: gene signatures collected for Huntington's disease research
Resource: https://www.hdinhd.org/

Genes (1652):
Aatk Abca1 Abca5 Abca9 Abcc1 Abcc4 Abcc8 Abcd2 Abhd12 Abhd2 Abhd3 Abi1 Abi3bp Abl1 Ablim1 Ablim3 Abr Abtb2 Acaca Acacb Acadl Acbd5 Acer2 Acot10 Acot11
Acot7 Acsl3 Acvr1 Acvr2a Acvr2b Adam10 Adam22 Adam33 Adamts10 Adamts17 Adamts19 Adamts6 Adamts9 Adamtsl1 Adamtsl3 Adarb2 Adcy1 Adcy2 Adcy6 Adcy8 Adcyap1r1 Adgra1 Adgrl2 Adgrv1 Adnp
Adra1a Adra1b Afdn Aff2 Aff3 Afg2a Afmid Agpat4 Agtpbp1 Ahdc1 Aig1 Ajap1 Ak3 Ak5 Akap6 Akt3 Aldh2 Aldh7a1 Amer2 Amn1 Amph Angpt1 Ank1 Ank2 Ankfn1
Ankrd11 Ankrd12 Ankrd13c Ankrd24 Ankrd29 Ankrd44 Ankrd50 Ankrd55 Anks6 Anln Ano4 Ano5 Anxa6 Anxa7 Ap1s2 Ap2a2 Ap4e1 Apba1 Apc Apold1 Appl1 Appl2 Arb2a Arfgap3 Arfgef2
Arfgef3 Arg2 Arglu1 Arhgap1 Arhgap12 Arhgap17 Arhgap21 Arhgap23 Arhgap24 Arhgap28 Arhgap29 Arhgap31 Arhgap35 Arhgap42 Arhgap5 Arhgap6 Arhgef11 Arhgef12 Arhgef28 Arhgef6 Arid2 Arid4b Arid5b Arih1 Arl4c
Armh4 Arnt Arnt2 Arrb1 Arrdc3 Arx Asap1 Asap3 Asic4 Asph Asrgl1 Ass1 Astn1 Astn2 Asxl3 Atcay Atf1 Atf2 Atf7ip Atg7 Atp13a2 Atp1b2 Atp2c1 Atp6ap1l Atp6v0a1
Atp8a2 Atp9b Atrx Atxn10 Atxn2 Aven B3galt2 B3gat1 B4galt6 Baalc Babam2 Bace1 Bach1 Baiap3 Banp Bard1 Basp1 Bcar3 Bcas3 Bcat1 Bcl6 Bcl7c Bcor Bean1 Bicd1
Bicdl1 Bicral Birc6 Bmp7 Bptf Brd4 Brf1 Bri3bp Brinp2 Brms1l Brsk2 Bsdc1 Btbd2 Btbd7 Btbd8 Btg1 Cab39l Cacna1d Cacna1g Cacng2 Cacng3 Cacng7 Cacng8 Cacul1 Cadps2
Calb2 Calcoco2 Cald1 Camk2g Camk2n2 Cand2 Capn2 Capn5 Caps2 Capzb Casc3 Cask Castor2 Cbfa2t2 Cbfb Cc2d1a Cc2d2a Ccbe1 Ccdc125 Ccdc136 Ccdc138 Ccdc178 Ccdc66 Ccdc85a Ccdc88a
Cck Ccnd2 Ccnd3 Ccng2 Ccnh Ccni Ccnjl Ccp110 Ccser1 Cd36 Cd99l2 Cdc14b Cdc27 Cdc42bpa Cdc42ep3 Cdc5lrt1 Cdc73 Cdh10 Cdh13 Cdh20 Cdh6 Cdk12 Cdk14 Cdk18 Cdk5r1
Cdk5rap2 Cdk8 Cdkl1 Cds2 Ceacam19 Cecr2 Cep170 Cep350 Cep68 Cep85l Cercam Cers4 Cfap161 Chchd6 Chd5 Chd6 Chd7 Chm Chml Chordc1 Chrdl1 Chrm2 Chrm3 Chrm5 Chrna4
Chrna7 Chst11 Chsy3 Clasp2 Clasrp Clhc1 Clic4 Clip2 Clmn Clmp Clstn1 Clstn2 Clu Clvs1 Cmip Cmss1 Cmtm8 Cnn3 Cnnm2 Cnot2 Cnrip1 Cntfr Cntn1 Cntn3 Cntn4
Cntn5 Cntn6 Cntnap2 Cntnap3 Cntnap4 Cntrl Cog5 Col12a1 Col18a1 Col19a1 Col25a1 Col26a1 Col4a2 Col4a4 Colgalt2 Colq Comt Coro1c Cotl1 Cpeb3 Cpne2 Cpne8 Cpne9 Cpq Cpsf6
Crb1 Creb5 Crebrf Creg2 Crim1 Crk Crtac1 Csad Csgalnact1 Csmd1 Csmd2 Csnk1d Cspp1 Ctbp2 Ctnna1 Ctnna2 Ctnnb1 Ctnnd1 Cttnbp2nl Cuedc1 Cul4a Cux2 Cxcl14 Cxxc4 Cxxc5
Cyfip1 Cyfip2 Cygb Cyld Cyth1 Daam1 Dab1 Dach2 Dact3 Dapk2 Dcakd Dchs2 Dcun1d4 Ddah1 Ddhd1 Ddr2 Ddx6 Dele1 Dennd2a Dennd5a Deptor Dgcr2 Dgkd Dgkg Dhfr
Dhrs7b Dicer1 Dip2b Dip2c Disc1 Dixdc1 Dlg2 Dlg5 Dlgap1 Dmd Dmtf1 Dmxl1 Dnah14 Dnajb2 Dnajc6 Dner Dnm2 Dnm3 Dnmt3b Doc2a Dock10 Dock4 Dock5 Dock9 Dok5
Dpf3 Dpp8 Dpy19l1 Dpy19l3 Dpysl2 Dpysl3 Drc8 Dscam Dscaml1 Dsel Dst Dtna Dtx1 Dtx4 Dusp10 Dync1li1 Dyrk1a Dzip1 Ebf4 Ece1 Edil3 Eea1 Eef1d Eef2k Eepd1
Efna5 Efr3a Egfr Eif2ak2 Eif3l Eif4e Eif4g3 Elavl1 Elavl2 Elavl3 Elavl4 Elfn1 Elfn2 Elovl2 Elovl5 Emb Emid1 Eml2 Enc1 Enpp2 Ensa Epb41l3 Epb41l4b Epb41l5 Epdr1
Epha3 Epha5 Ephb2 Ephx2 Epn2 Eps15 Eps15l1 Erbb4 Erbin Erc1 Erc2 Ergic1 Ero1b Ets1 Etv1 Eva1c Exoc2 Exoc7 Ext1 Eya4 Ezh1 Faim2 Fam110b Fam13b Fam13c
Fam193a Fam193b Fam222b Fam53c Fam81a Farp1 Fat1 Fat4 Fbln7 Fbn1 Fbn2 Fbrsl1 Fbxl20 Fbxl7 Fbxo27 Fbxo31 Fbxo42 Fchsd2 Fdft1 Fermt2 Fez1 Fgd1 Fgd5 Fgf13 Fgf17
Fgf2 Fgfr1 Fgfr2 Fign Flot2 Fmn2 Fmnl2 Fmnl3 Fnbp1 Fndc3b Foxn2 Foxn3 Foxo1 Foxp1 Frem1 Frem2 Frmd3 Frmd4a Frmd5 Frmpd1 Frmpd3 Frmpd4 Fryl Fstl1 Fubp1
Fubp3 Fxr1 Fyn G3bp1 Gab1 Gab2 Gabbr2 Gabra1 Gabrb2 Gad1 Galnt16 Galnt17 Galnt9 Gan Garem1 Garnl3 Gatad1 Gatad2a Gbf1 Gcnt2 Gda Gdap1l1 Gfap Gfpt1 Gfra2
Ggt7 Gigyf2 Gipc2 Gkap1 Glb1 Glcci1 Gldc Glis3 Glra2 Glra3 Gna11 Gna12 Gnai1 Gnai2 Gnas Gng12 Gng2 Gng4 Golga3 Golim4 Golm1 Golph3 Gon4l Gpr12 Gpr137c
Gpr161 Gpr176 Gprc5b Gprin1 Gpsm1 Greb1l Gria1 Gria4 Grik1 Grik3 Grik4 Grin2d Grin3a Grip2 Grk3 Grk5 Grm1 Grm8 Gsdme Gse1 Gsk3b Gtf2ird1 Gtf2ird2 Gulp1 Gxylt2
Gys1 Hacd1 Hacd3 Hap1 Hapln1 Hbp1 Hdac1 Hdac4 Hdac5 Hdac7 Hdac9 Hdgfl3 Hectd4 Heg1 Herc2 Herc4 Hfm1 Hif3a Hint3 Hip1 Hip1r Hipk1 Hipk2 Hipk3 Hivep1
Hivep3 Hmbox1 Hmgcs1 Hmgn3 Hnmt Hnrnpa3 Homer2 Hook3 Hpcal1 Hpcal4 Hpse2 Hrh1 Hs3st2 Hs3st4 Hs6st3 Hsd17b12 Hsd17b4 Hsp90aa1 Hsp90ab1 Hspa4 Hspa4l Hspb8 Htr2c Htra1 Hunk
Ift172 Ift52 Igdcc3 Igdcc4 Igf1 Igf1r Igf2bp3 Igf2r Igfbp5 Igfl3 Iglon5 Igsf21 Ikbkb Il12rb2 Il1rapl2 Ilf3 Ing5 Ino80d Inpp4b Inpp5b Inpp5f Insig1 Insr Ints4 Iqgap2
Irak2 Irak3 Irf2 Irf2bp2 Irs1 Irs2 Ist1 Itch Itga8 Itgb1 Itgb5 Itm2b Itpk1 Itpkb Itpr2 Itsn1 Itsn2 Jade2 Jade3 Jak2 Jakmip2 Jakmip3 Jdp2 Kank1 Kansl1
Kansl1l Kat6a Kazn Kbtbd12 Kcnb2 Kcnc2 Kcnc4 Kcnd3 Kcng2 Kcnh2 Kcnh5 Kcnh7 Kcnj3 Kcnj6 Kcnk10 Kcnk12 Kcnk3 Kcnma1 Kcnn2 Kcnq3 Kctd12 Kctd15 Kctd6 Kctd8 Kdm2b
Kdm4b Kdm6a Kidins220 Kif13b Kif1a Kif1c Kif21a Kif26b Kif2a Kif3c Kif5c Kifap3 Kirrel3 Klf12 Klf13 Klf3 Klf7 Klhdc4 Klhl1 Klhl24 Klhl32 Klhl42 Klhl5 Kmo Kndc1
Kpna6 Kras Krit1 L3mbtl1 L3mbtl4 Lama3 Lama5 Lamp2 Lancl1 Laptm4b Larp1 Larp4 Lcor Lcorl Ldb2 Ldlrad3 Ldlrad4 Lgr4 Lgr5 Lhfpl2 Lhfpl4 Limch1 Limk1 Lims1 Lingo1
Lingo2 Lipa Lmbrd1 Lnpep Lonrf3 Lpcat2 Lpin2 Lpp Lrch2 Lrch3 Lrfn2 Lrig1 Lrp6 Lrp8 Lrrc1 Lrrc2 Lrrc23 Lrrc28 Lrrc37 Lrrc39 Lrrc3b Lrrc58 Lrrc63 Lrrfip1 Lrrfip2
Lrrn2 Lrrn3 Lrrtm2 Lrsam1 Ltbp1 Luc7l3 Lurap1l Ly6h Lypd6 Macf1 Maco1 Macrod1 Mad1l1 Maf Magi1 Magi3 Maml2 Man1c1 Manba Maoa Map1b Map2 Map2k4 Map3k10 Map3k4
Map3k5 Map3k9 Map4 Map4k3 Map4k4 Map4k5 Map7 Mapk8 Mapk8ip3 Mapk9 Mapkapk2 Mapre2 Mapt Marcksl1 Mark3 Mast1 Mast2 Mast4 Matn2 Mb21d2 Mboat2 Mbp Mcc Mcf2l Mcu
Mcub Mdga1 Med13 Med13l Mef2c Megf11 Megf9 Mfn1 Mgat4c Mgat5 Mgll Mib1 Mical2 Mical3 Micall2 Micu1 Mindy2 Mkln1 Mlxipl Mmp24 Mob1b Morc4 Morf4l1 Morf4l2 Mpdz
Mpp2 Mpped1 Mroh1 Mrpl41 Mrps6 Msi2 Msrb3 mt-Atp8 Mtcl1 Mtcl2 Mtmr3 Mturn Mtus2 Mxd4 Mycbp2 Myh14 Myo16 Myo5b Myo9b Myrip Myt1 N4bp2 Naaa Nacc2 Nae1
Nap1l3 Nap1l4 Nars2 Nasp Nav3 Nbl1 Ncald Ncam2 Nck2 Nckap5 Ncoa2 Ncoa3 Ncoa6 Ncor1 Ncor2 Ncs1 Ndrg1 Ndrg3 Ndst4 Nebl Nectin1 Nectin2 Nek1 Nek7 Nell1
Neto2 Nexmif Nf1 Nfasc Nfe2l2 Nfia Nfib Nfic Nfix Ngf Ngly1 Nhs Ninl Nkain1 Nkain3 Nme9 Nnmt Nol4 Nol4l Nos1ap Npas1 Npas3 Npc1 Nploc4 Npm2
Nprl3 Nptxr Nqo2 Nr2e1 Nr2f1 Nr2f2 Nr3c1 Nr3c2 Nrep Nrg3 Nrip1 Nrip3 Nrp1 Nrp2 Nrxn3 Nsd1 Nsd2 Nt5dc3 Ntm Ntn4 Ntrk2 Nuak1 Nub1 Nufip2 Nup160
Nup210 Nxn Nxph1 Nxph2 Olfm1 Olfm2 Ophn1 Oprk1 Osbpl1a Osbpl3 Osbpl5 Osbpl6 Osbpl9 Ostm1 Otud7b Oxct1 P2rx7 P3h2 P4ha1 Pacsin2 Pafah1b2 Pag1 Pak2 Pak3 Palld
Pank3 Papola Papolb Papss2 Parm1 Parp11 Parp8 Parva Pbx4 Pcbp3 Pcbp4 Pcca Pccb Pcdh11x Pcdh15 Pcdh19 Pcdh8 Pcdh9 Pced1b Pcgf5 Pcsk5 Pcyox1 Pde1a Pde1c Pde3b
Pde4b Pde4d Pde8a Pde8b Pdgfc Pdgfd Pdhx Pdia2 Pds5a Pdss1 Pdxdc1 Pdzrn3 Peli2 Pex5l Pfkfb4 Pgap1 Pgbd5 Pgm2l1 Pgrmc1 Phactr4 Phf10 Phf14 Phf21b Phip Phkb
Phldb1 Phtf1 Phyhipl Pi4kb Pid1 Piezo2 Pik3ca Pik3cd Pip4k2a Pip4p2 Pip5k1a Pip5k1b Pisd Pitpna Pitpnc1 Pkd1 Pkd2 Pknox1 Pknox2 Pkp2 Pla2g4c Plbd2 Plcb4 Plce1 Plcg2
Plch1 Plcxd3 Pld1 Pld3 Pld5 Plekhg1 Plekhg5 Plekhh1 Plekhm2 Plod1 Plod2 Plpp1 Plpp4 Plpp7 Plppr5 Pls1 Pls3 Plxna1 Plxnb2 Plxnc1 Pms1 Pnpla6 Pnpla7 Podxl2 Polb
Pole Polr2f Pou2f1 Pou3f3 Pou6f2 Ppara Ppcdc Ppfia3 Ppfibp1 Ppfibp2 Ppie Ppm1e Ppm1f Ppm1h Ppm1k Ppm1l Ppp1r1c Ppp2cb Ppp2r5e Ppp3cb Ppp3cc Ppp4r1 Ppp4r2 Ppp5c Ppp6r2
Ppp6r3 Prdm16 Prdm2 Prelid2 Prex2 Prickle2 Prkaa2 Prkaca Prkar1b Prkar2a Prkcb Prkce Prkg1 Prkx Prmt8 Prnp Prox1 Prpsap1 Prpsap2 Prss12 Prune2 Psd2 Psma1 Psmd5 Pspc1
Ptar1 Ptbp2 Pten Ptges3 Pth2r Ptk7 Ptn Ptpn12 Ptpn3 Ptpn4 Ptpra Ptprd Ptpre Ptprf Ptprj Ptprs Ptprz1 Pxdn Pxk Pxn Qrich2 Qtman Rab11fip1 Rab12 Rab1a
Rab27b Rab30 Rab31 Rab37 Rab3b Rab3c Rab3ip Rab6b Rab8b Rabl6 Rad21 Rad51b Rai14 Ralbp1 Ralgapa1 Ralgps1 Ranbp17 Rapgef3 Raph1 Rars2 Rasa1 Rasa3 Rasgef1b Rasgef1c Rasgrf1
Rasgrf2 Rassf3 Rassf4 Rassf8 Rbfox2 Rbl1 Rbm5 Rbm6 Rbms3 Rbx1 Rdx Reep1 Reep3 Reln Reps1 Reps2 Rere Rev3l Rftn1 Rgmb Rgs12 Rgs6 Rgs7 Rhbdd1 Rhobtb1
Rhoq Rhot1 Rictor Rif1 Rin2 Rmnd1 Rnd3 Rnf11 Rnf144a Rnf144b Rnf157 Rnf169 Rnf170 Rnf19a Rnf220 Rnf24 Rngtt Robo2 Ror1 Ror2 Rorb Rpa1 Rph3a Rpl37a Rps6ka3
Rras2 Rsbn1 Rsu1 Rtn3 Rtn4rl1 Rufy2 Runx2 Rusc1 Rusc2 Rxra Rybp Ryk Ryr1 Safb2 Sall1 Samd3 Samd5 Samhd1 Saraf Sash1 Sbk1 Scaf11 Scamp5 Scaper Scarb2
Scg2 Scg3 Scmh1 Scn7a Scn9a Scyl2 Sdk1 Sdk2 Sec24b Sel1l3 Sem1 Sema3c Sema4d Sema5a Sema6a Senp6 Senp7 Serinc1 Serinc5 Sestd1 Setbp1 Setd5 Sez6l Sfmbt2 Sgpl1
Sh2b2 Sh3gl3 Sh3kbp1 Sh3pxd2a Sh3pxd2b Sh3rf1 Sh3rf3 Shank1 Shank2 Shc2 Shc3 Shisa6 Shisa9 Shroom4 Shtn1 Sidt1 Sipa1l2 Sipa1l3 Sirpa Sirt2 Ska2 Skap2 Slc12a5 Slc1a2 Slc1a4
Slc20a2 Slc22a23 Slc22a3 Slc24a2 Slc24a4 Slc25a12 Slc25a42 Slc25a48 Slc26a11 Slc26a3 Slc27a1 Slc27a6 Slc29a4 Slc2a9 Slc30a10 Slc35e4 Slc35f4 Slc35g2 Slc38a1 Slc38a2 Slc39a11 Slc43a2 Slc44a2 Slc44a5 Slc4a10
Slc4a7 Slc4a8 Slc5a11 Slc5a8 Slc6a1 Slc6a11 Slc6a15 Slc6a6 Slc7a1 Slc7a14 Slc7a5 Slc9a9 Slco3a1 Slit2 Slitrk3 Slitrk4 Smad9 Smarca2 Smarca4 Smarcal1 Smarcb1 Smarcd3 Smg6 Smim14 Smim17
Smoc1 Smpd4 Smurf1 Smyd2 Snap91 Sncb Sned1 Snrk Snrpn Sntg2 Snx1 Snx10 Snx3 Snx30 Snx6 Snx7 Sobp Sorcs3 Sort1 Sos1 Sox1 Sox13 Sox2 Sox5 Sox6
Sp1 Spag9 Spast Spata6l Spats2 Spats2l Spen Sphkap Spire1 Spire2 Spock1 Spock2 Spopl Sppl3 Spred2 Srcin1 Srebf2 Srgap2 Srgap3 Srpk2 Srrm2 Srrm4 Ss18 Ssh1 Ssh2
Sstr2 St18 St3gal1 St3gal4 St3gal6 St6galnac3 St8sia5 St8sia6 Stat3 Stat5b Stau2 Stim1 Stk32b Stk39 Stk40 Strip1 Strn3 Stx7 Stx8 Sulf2 Svep1 Svop Swap70 Syn1 Syn2
Syngr1 Synpr Synrg Syt13 Syt14 Syt16 Syt17 Syt4 Syt9 Sytl2 Tacc1 Tacc2 Taf15 Taf1b Taf4 Taok1 Tbc1d1 Tbc1d4 Tbkbp1 Tcaf2 Tcerg1l Tcf12 Tcf4 Tcp11l2 Tdrd7
Tead1 Tek Tenm3 Tent4b Tfdp2 Tgfb2 Tgfbr3 Them4 Thrb Thsd7a Thsd7b Thumpd2 Timp2 Tle2 Tle3 Tlk1 Tlk2 Tm7sf3 Tmem108 Tmem130 Tmem132c Tmem132d Tmem144 Tmem163 Tmem165
Tmem184b Tmem196 Tmem200c Tmem230 Tmem245 Tmem41b Tmem51 Tmem65 Tmod1 Tmod3 Tmtc2 Tmtc4 Tmx4 Tnfaip8l3 Tnfrsf25 Tnpo2 Tnr Tnrc18 Tnrc6a Tnrc6b Tns3 Togaram2 Tom1 Tom1l2 Tor1aip1
Tox2 Tox3 Tpk1 Tpp2 Tpst1 Tpst2 Traf3 Trim2 Trim24 Trim36 Trim37 Trim62 Trim67 Trim8 Trnau1ap Trpc1 Trpc3 Trpc4 Trpc4ap Trpc5 Trpm3 Tsc22d2 Tshz2 Tshz3 Tspan14
Tspan18 Tspyl2 Ttbk2 Ttc19 Ttc28 Ttc39b Ttc39c Ttc9 Tubgcp5 Tvp23a Txndc16 Tyw1 Uba3 Ubac2 Ubash3b Ube2h Ube2k Ube2o Ube2ql1 Ubr1 Ubr4 Ubxn2a Ubxn7 Uggt2 Uhrf2
Ulk2 Unc13c Unc5b Unc5c Unc5d Unk Upf3a Upp1 Uri1 Usp13 Usp33 Usp34 Usp44 Usp54 Usp9x Usp9y Utrn Uty Vav2 Vcan Vezt Vgll4 Vopp1 Vps13c Vps13d
Vps8 Vrk2 Vsnl1 Vwc2 Vwc2l Wac Wasf2 Wasf3 Washc1 Washc4 Wdfy2 Wdfy3 Wdr19 Wdr45b Wdr82 Wif1 Wtip Wwox Wwp1 Xiap Xkr4 Xpo6 Xpo7 Xxylt1 Xylb
Yeats2 Yes1 Ypel2 Ywhag Zbtb16 Zbtb20 Zbtb4 Zbtb46 Zbtb7c Zbtb8os Zcchc14 Zcchc17 Zdhhc14 Zdhhc20 Zdhhc21 Zeb1 Zeb2 Zfhx3 Zfp90 Zfp957 Zfr2 Zfyve16 Zhx2 Zmat4 Zmiz1
Zswim5 Zyg11b

Study: PMID:32681824
